# Integrated Motif Activity Factors GSE104537 7

Organism: Homo sapiens
Source: Enrichr library RNAseq Automatic GEO Signatures Human
Set type: genes differentially expressed between conditions of a GEO RNA-seq study

Up-regulated or higher (250):
H3C6, GALNT1, STRAP, LIMCH1, GCNT4, LDAF1, CAV1, GDI1, ITGB1BP1, IGFBP5, FAM219B, FAM20B, CHRNB1, TLCD5, MPP1, FXR2, DENND5A, NXPH3, SGTB, OAZ2, PNKD, RUNDC1, HOXC6, LYN, SCO1,
MRPS6, KCTD15, TEX2, LYSMD4, AMOTL2, CHSY3, FRY, RP11-572P18.1, PEA15, DBNDD2, STAMBPL1, PYURF, WBP1, SMIM14, HDAC6, CLK1, WNT10B, PITPNA, SLC9A6, TOMM7, TPM2, FGL2, ERBB4, S100A4, CD46,
SDC2, RHEB, ANKRD37, SBDS, RNF14, SLC35G2, EOGT, ITGA1, DKK3, GTF2H5, CNN1, ENSA, MSL1, AARD, ETV4, AC010970.2, CLDN12, STAMBP, VSIR, TMEM47, RGS5, LYSMD1, COL4A2, FSTL1, KHDC4,
PLEKHA1, ABTB1, ILRUN, VPS33A, MYOCD, ZDHHC3, RCAN1, CPT1A, PLEKHO2, ANXA8L1, PSMD10, DNAJC6, DLST, PLEKHG3, AGER, COMMD8, BRF2, RXRB, UBXN2A, ADAM33, ATP10A, MYL12B, PCMT1, HEATR5A, SPATS2L,
MTSS2, EIF2AK3, RTL10, SUPT3H, DSTN, FSTL3, HTATSF1, PRDX3, PGRMC2, ARL4D, SLC1A4, EDIL3, PLCB1, ICAM5, TNPO1, B4GALT4, CAB39, SMG5, SLC38A1, RP11-111K18.1, KRT7, RP11-343C2.11, ACTG2, LRRC57, RBM8A,
AREL1, DUXA, HCCS, KLHL2, AP003419.11, ITSN1, SCOC, GNPAT, STK38, KHNYN, RP11-466H18.1, AP1S2, C8orf34, COL4A4, MYORG, COL11A2, AHSA2P, COL4A3, MBD2, FHL1, CD2BP2, RITA1, LCLAT1, PIK3CD, ZBED8,
MYL6, RNF145, COQ10A, CUEDC1, PDE1C, NCKAP1L, JAG1, ARSJ, COL8A1, ITGAE, LIMS2, HHEX, ARHGAP29, RAD21, SERF1A, CSDE1, TP53I11, TP53TG3F, GORASP1, UBE2V2, CTIF, ATG16L1, BCL2L2, CAMK2N1, NRXN3,
RECK, EHD2, LGMN, MGLL, ASH2L, CSRP1, HOXA10, ZSWIM5, NPTN, INPP5A, ABCB10, NDUFS4, S100A3, AP2A1, PLCB4, PTK2, SLC25A30, TAGLN, CHST3, COL4A1, DNASE1L1, FHDC1, CLEC3B, ANXA2, MAGEA11,
CAV2, RPL17-C18orf32, EFR3B, DDAH1, SYNPO2, VTN, DYSF, MED21, RP11-347C12.3, KRT86, NIPA1, UBE2A, UBE2J1, FICD, S100A6, PKP2, PPP1R3C, VAV3, PRR5L, ALCAM, KCNK6, PPP2R2A, HDAC11, DENND3, SPACA6,
PCSK7, MAGEA3, GBA2, MTMR9, RP2, MFAP5, ELOVL5, DYNLT2, SH3BP5L, TUBB2B, MKX, CCND3, SLC9D1, NICN1, FERMT2, HACD2, HABP4, PNMA2, C22orf23, PLCD3, SELENOT, FKBP9, PRKAG2, RNF141, GRB2

Down-regulated or lower (250):
ABCA1, ABCC4, ABHD17C, AC005943.2, AC009961.2, AC024592.12, AC027682.1, AC234582.1, AEBP2, AGO2, AKAP19, AMBRA1, ANGEL2, APP, ARHGEF3, ARL4C, ARSG, B2M, BABAM2, BORCS7-ASMT, C17orf67, CA12, CASP4, CCDC73, CCNL1,
CD74, CDIP1, CH25H, CHST10, CISH, CPNE8, CRISPLD1, CTB-1048E9.7, CTC-435M10.3, CTD-2063L20.1, CTD-2370N5.3, CTD-2410N18.5, CTSA, CTSH, CTSS, CUX1, CYGB, DCP1B, DGLUCY, DIS3L2, DNAAF11, DNAJA4, DOK6, EDA2R, EFNA5,
EMP2, ENPP4, EP400, ESPNL, FAM133A, FAM157A, FAS, FOXQ1, FTH1P23, FTH1P7, FTH1P8, GAK, GBGT1, GCSH, GK, GLI3, GOLM1, GP1BB, GPC6, GPR173, GPRC5C, HAPSTR1, HCFC1, HELZ2, HEPH,
HERC5, HERC6, HMOX1, HOXA7, HS3ST3A1, HSPA8P8, IFI16, IFI30, IFI6, IFITM1, INAFM1, INSYN2B, IRAK1BP1, IRF2BP2, IRGQ, IRS1, IRX3, JAK3, JUNB, KBTBD11-OT1, KCND2, KCTD12, KIF26B, LAMA3, LAMP1,
LGALS3BP, LIN7C, LPCAT2, MACROD1, MANEA, MAP10, MAPK1IP1L, MAPKAPK3, MDM2, MDM4, MED12, MED16, METTL9, MFAP3L, MMP2, MPV17L, MTCO2P2, MTND4P35, MX1, MYH10, MYSM1, NBPF20, NDUFAF8, NDUFB7, NETO2,
NFKBIZ, NPAT, NPIPB5, NPM1P27, NRIP1, NSUN3, NUS1P1, OAS2, OSR1, PAGE2, PALS2, PAXIP1, PCDHGB6, PCNX3, PELP1, PHLDA1, PHLDB3, PLSCR1, PPIF, PPT1, PRDM1, PRKY, PRR7, PSPC1, PTGER2,
PTPRS, PTPRU, PXK, RAB11FIP1P1, RAB4B-EGLN2, RASA3, RBBP6, RBM26, RC3H1, RGL1, RNF212, RP11-15K19.2, RP11-34P13.15, RP11-384K6.6, RP11-611O2.3, RP11-624L12.1, RP11-831H9.11, RPL13AP5, RPL18AP3, RPRD2, RPTOR, RRAGD, RRN3P3, RUNX2, SCAF4,
SCAF8, SFPQ, SLC15A3, SLC16A6, SLC1A3, SLC22A3, SLC30A7, SLC43A1, SLC49A3, SOBP, SPDYE6, SPRED1, SPTBN2, SRSF6, STK26, STX3, STYX, SUPV3L1, SYCP2, TBC1D14, TBX3, TEX10, TLR3, TMEFF1, TMEM131,
TMEM132B, TMEM33, TMEM39B, TMTC4, TMX2-CTNND1, TNFAIP6, TNRC6B, TOR1AIP2, TPST1, TRAPPC12, TRIB1, TRIM25, TRPS1, TULP4, UBALD2, UBAP2L, UGT1A6, UGT1A7, VAC14, VMA21, WASH7P, WDR36, WDR37, XPO4, ZC3H4,
ZC4H2, ZDHHC23, ZFPM1, ZMIZ1, ZNF100, ZNF107, ZNF138, ZNF195, ZNF208, ZNF257, ZNF280C, ZNF300P1, ZNF43, ZNF460, ZNF484, ZNF516, ZNF585B, ZNF587B, ZNF628, ZNF736, ZNF793, ZNF808, ZNF850, ZNF92, ZNRF2

Study: GSE104537
